Organism: Homo sapiens
Source: Enrichr library SysMyo Muscle Gene Sets
Set type: genes differentially expressed in disease samples or models against controls
Resource: http://sys-myo.rhcloud.com/

Down-regulated or lower (79):
- ZMYND8 (zinc finger MYND-type containing 8)
- DDIT4L (DNA damage inducible transcript 4 like)
- TESK2 (testis associated actin remodelling kinase 2)
- NFKBIA (NFKB inhibitor alpha)
- PIK3IP1-DT (PIK3IP1 divergent transcript)
- SHCBP1 (SHC binding and spindle associated 1)
- LYG2 (lysozyme g2)
- RP11-296O14.3
- PAGE4 (PAGE family member 4)
- LRRC66 (leucine rich repeat containing 66)
- CIART (circadian associated repressor of transcription)
- CTD-2284J15.1
- SEMA6D (semaphorin 6D)
- DIXDC1 (DIX domain containing 1)
- CTD-2006M22.2
- ABLIM3 (actin binding LIM protein family member 3)
- DENND2C (DENN domain containing 2C)
- ARRDC2 (arrestin domain containing 2)
- CYP17A1 (cytochrome P450 family 17 subfamily A member 1)
- TSHZ1 (teashirt zinc finger homeobox 1)
- RP11-629O1.2
- PIK3IP1 (phosphoinositide-3-kinase interacting protein 1)
- CTC-498M16.2
- ACVR2B (activin A receptor type 2B)
- FAXDC2 (fatty acid hydroxylase domain containing 2)
- FAHD2CP (fumarylacetoacetate hydrolase domain containing 2C, pseudogene)
- ETV6 (ETS variant transcription factor 6)
- RP11-1275H24.2
- TRIM45 (tripartite motif containing 45)
- GPLD1 (glycosylphosphatidylinositol specific phospholipase D1)
- PFKFB3 (6-phosphofructo-2-kinase/fructose-2,6-biphosphatase 3)
- SAMD13 (sterile alpha motif domain containing 13)
- GLCCI1 (glucocorticoid induced 1)
- DDIT4 (DNA damage inducible transcript 4)
- WBP1L (WW domain binding protein 1 like)
- RP11-119F7.5
- NR1D1 (nuclear receptor subfamily 1 group D member 1)
- LBX1-AS1 (LBX1 antisense RNA 1)
- ST6GAL1 (ST6 beta-galactoside alpha-2,6-sialyltransferase 1)
- IRS1 (insulin receptor substrate 1)
- SLC38A4 (solute carrier family 38 member 4)
- MIA2 (MIA SH3 domain ER export factor 2)
- IGSF9B (immunoglobulin superfamily member 9B)
- ZC3H6 (zinc finger CCCH-type containing 6)
- ZNF618 (zinc finger protein 618)
- TCEANC (transcription elongation factor A N-terminal and central domain containing)
- SIRT4 (sirtuin 4)
- MIR646HG (MIR646 host gene)
- RP1-153G14.4
- FOXM1 (forkhead box M1)
- FAM13C (family with sequence similarity 13 member C)
- NUP37 (nucleoporin 37)
- PER1 (period circadian regulator 1)
- TLE1 (TLE family member 1, transcriptional corepressor)
- MYLIP (myosin regulatory light chain interacting protein)
- PLCL2 (phospholipase C like 2)
- TMEM131 (transmembrane protein 131)
- NDRG3 (NDRG family member 3)
- THRB (thyroid hormone receptor beta)
- PIK3C2B (phosphatidylinositol-4-phosphate 3-kinase catalytic subunit type 2 beta)
- FAM117B (family with sequence similarity 117 member B)
- SH3BP5-AS1 (SH3BP5 antisense RNA 1)
- CDCA7L (cell division cycle associated 7 like)
- GAB1 (GRB2 associated binding protein 1)
- DYRK2 (dual specificity tyrosine phosphorylation regulated kinase 2)
- GADD45G (growth arrest and DNA damage inducible gamma)
- CTD-2528L19.6
- PIDD1 (p53-induced death domain protein 1)
- COL4A5 (collagen type IV alpha 5 chain)
- BAAT (bile acid-CoA:amino acid N-acyltransferase)
- ZSWIM5 (zinc finger SWIM-type containing 5)
- ZFHX4 (zinc finger homeobox 4)
- PLAC8L1 (PLAC8 like 1)
- GATM-AS1
- ATP2C1 (ATPase secretory pathway Ca2+ transporting 1)
- CREB3L4 (cAMP responsive element binding protein 3 like 4)
- PAAF1 (proteasomal ATPase associated factor 1)
- MTSS1 (MTSS I-BAR domain containing 1)
- RP11-46C24.7

Set: MGS466 Human male age21y vast lat after 12wk exercise post 4h resistance training v pre training GSE28422
Study: GSE28422
